CPC007 HA1E 6H-BRD-K95196255-10.0
Homo sapiens, Enrichr library LINCS L1000 Chem Pert

Set type: genes differentially expressed after treatment with a drug or compound
Resource: https://clue.io/

Up-regulated or higher (90):
IGFBP2, UBE2C, JPT2, TAF4, RBM15B, CEP83, C5, APC, DNASE2, PAX4, PLCE1, FAIM, ARID1A, BMP15, TCP11L1, APC2, CFH, TLCD3A, NKAPD1, CRELD2, BIRC2, ERG, COLGALT2, EIF5A2, ADSS2,
RNH1, PTK2B, RAP1GAP, CEP76, BICC1, CDC42EP1, GTF2H3, CLDN7, CSPP1, BPESC1, PPM1G, PHKA1, HEMK1, FAM168B, QTRT2, AASS, PPP1R17, AREG, ERAL1, ADCYAP1, GADD45B, BTBD3, ANO10, IGFBP1, CTF1,
RRN3, CCDC81, CPD, VWA7, PSMB8, CEP57, C19orf53, ABCA4, ZC3H7B, APOE, DHRS12, EDDM3B, ARFIP1, FLJ42627, APEH, ANKRD26, AP2S1, RHOV, BRAP, CEP170, GPC1, CACNA1G, ITPR1, GRN, CD40,
DCLK1, CASP1, CYP2J2, SIRT3, CYB5R2, GHR, DAP, LOC644450, DCK, STIMATE, USP15, APOA1, ADH5, TRIM13, ADCY2

Down-regulated or lower (58):
- KIAA0753 (KIAA0753)
- H2BC4 (H2B clustered histone 4)
- LPGAT1 (lysophosphatidylglycerol acyltransferase 1)
- XBP1 (X-box binding protein 1)
- CCL5 (C-C motif chemokine ligand 5)
- CAPN1 (calpain 1)
- ARHGAP25 (Rho GTPase activating protein 25)
- LSR (lipolysis stimulated lipoprotein receptor)
- MAPKAPK2 (MAPK activated protein kinase 2)
- STAT5B (signal transducer and activator of transcription 5B)
- APBA2 (amyloid beta precursor protein binding family A member 2)
- ZXDC (ZXD family zinc finger C)
- CROCCP3 (CROCC pseudogene 3)
- HROB (homologous recombination factor with OB-fold)
- ASIP (agouti signaling protein)
- HDAC2 (histone deacetylase 2)
- ASAH1 (N-acylsphingosine amidohydrolase 1)
- ADAMTS7 (ADAM metallopeptidase with thrombospondin type 1 motif 7)
- CACNA1I (calcium voltage-gated channel subunit alpha1 I)
- RPN1 (ribophorin I)
- CMA1 (chymase 1)
- CDC14B (cell division cycle 14B)
- APAF1 (apoptotic peptidase activating factor 1)
- CCDC25 (coiled-coil domain containing 25)
- BIN1 (bridging integrator 1)
- ABCA5 (ATP binding cassette subfamily A member 5)
- PDE4DIP (phosphodiesterase 4D interacting protein)
- ATG2B (autophagy related 2B)
- GJD2 (gap junction protein delta 2)
- TP53BP1 (tumor protein p53 binding protein 1)
- LAMA2 (laminin subunit alpha 2)
- CD8B (CD8 subunit beta)
- SPAG7 (sperm associated antigen 7)
- CHIC2 (cysteine rich hydrophobic domain 2)
- SHC1 (SHC adaptor protein 1)
- DDX3X (DEAD-box helicase 3 X-linked)
- NMT1 (N-myristoyltransferase 1)
- IL16 (interleukin 16)
- DEGS1 (delta 4-desaturase, sphingolipid 1)
- EI24 (EI24 autophagy associated transmembrane protein)
- TMEM230 (transmembrane protein 230)
- DNAH6 (dynein axonemal heavy chain 6)
- RECK (reversion inducing cysteine rich protein with kazal motifs)
- EHBP1 (EH domain binding protein 1)
- EID1 (EP300 interacting inhibitor of differentiation 1)
- ABCE1 (ATP binding cassette subfamily E member 1)
- PRR14 (proline rich 14)
- TSKU (tsukushi, small leucine rich proteoglycan)
- MTCL1 (microtubule crosslinking factor 1)
- APMAP (adipocyte plasma membrane associated protein)
- ATP2B2 (ATPase plasma membrane Ca2+ transporting 2)
- CHD8 (chromodomain helicase DNA binding protein 8)
- AQP1 (aquaporin 1 (Colton blood group))
- DTX2 (deltex E3 ubiquitin ligase 2)
- ARHGEF17 (Rho guanine nucleotide exchange factor 17)
- HLA-DRA (major histocompatibility complex, class II, DR alpha)
- ABCA6 (ATP binding cassette subfamily A member 6)
- AOX1 (aldehyde oxidase 1)
